Organism: Homo sapiens
Source: Enrichr library LINCS L1000 Chem Pert
Set type: genes differentially expressed after treatment with a drug or compound
Resource: https://clue.io/

Up-regulated or higher (148):
- ABHD4 (abhydrolase domain containing 4, N-acyl phospholipase B)
- ACTL7A (actin like 7A)
- ADCY9 (adenylate cyclase 9)
- AFF1 (ALF transcription elongation factor 1)
- ANAPC5 (anaphase promoting complex subunit 5)
- AOX1 (aldehyde oxidase 1)
- ARID4B (AT-rich interaction domain 4B)
- ATP5F1D (ATP synthase F1 subunit delta)
- ATP6V0A2 (ATPase H+ transporting V0 subunit a2)
- ATP8B2 (ATPase phospholipid transporting 8B2)
- BAG3 (BAG cochaperone 3)
- BNIP3 (BCL2 interacting protein 3)
- BRD3OS (BRD3 opposite strand)
- C2CD5 (C2 calcium dependent domain containing 5)
- CAPG (capping actin protein, gelsolin like)
- CASP1 (caspase 1)
- CCND2 (cyclin D2)
- CD44 (CD44 molecule (IN blood group))
- CD93 (CD93 molecule)
- CDC14B (cell division cycle 14B)
- CDH3 (cadherin 3)
- CDKL3 (cyclin dependent kinase like 3)
- CEP76 (centrosomal protein 76)
- CHCHD7 (coiled-coil-helix-coiled-coil-helix domain containing 7)
- CHRNA5 (cholinergic receptor nicotinic alpha 5 subunit)
- CLCNKB (chloride voltage-gated channel Kb)
- CPD (carboxypeptidase D)
- DKFZP434A062 (uncharacterized LOC26102)
- DPF2 (double PHD fingers 2)
- ENDOU (endonuclease, poly(U) specific)
- ENPP1 (ectonucleotide pyrophosphatase/phosphodiesterase 1)
- EPHX2 (epoxide hydrolase 2)
- ETF1 (eukaryotic translation termination factor 1)
- FBLN2 (fibulin 2)
- FERMT2 (FERM domain containing kindlin 2)
- FOXG1 (forkhead box G1)
- HTR3A (5-hydroxytryptamine receptor 3A)
- HTR5A (5-hydroxytryptamine receptor 5A)
- HUNK (hormonally up-regulated Neu-associated kinase)
- HUS1 (HUS1 checkpoint clamp component)
- IDS (iduronate 2-sulfatase)
- IDUA (alpha-L-iduronidase)
- IFNAR1 (interferon alpha and beta receptor subunit 1)
- IFT122 (intraflagellar transport 122)
- IGF2R (insulin like growth factor 2 receptor)
- IGFALS (insulin like growth factor binding protein acid labile subunit)
- IL16 (interleukin 16)
- IL17RC (interleukin 17 receptor C)
- IL6ST (interleukin 6 cytokine family signal transducer)
- IMPG1 (interphotoreceptor matrix proteoglycan 1)
- INPP5B (inositol polyphosphate-5-phosphatase B)
- INTS9 (integrator complex subunit 9)
- ITCH (itchy E3 ubiquitin protein ligase)
- ITGA2B (integrin subunit alpha 2b)
- ITM2B (integral membrane protein 2B)
- ITPK1 (inositol-tetrakisphosphate 1-kinase)
- JAK3 (Janus kinase 3)
- KAT8 (lysine acetyltransferase 8)
- KCND3 (potassium voltage-gated channel subfamily D member 3)
- KCNJ16 (potassium inwardly rectifying channel subfamily J member 16)
- KCNS1 (potassium voltage-gated channel modifier subfamily S member 1)
- KCNS3 (potassium voltage-gated channel modifier subfamily S member 3)
- KDM5B (lysine demethylase 5B)
- KERA (keratocan)
- KHDRBS1 (KH RNA binding domain containing, signal transduction associated 1)
- KHDRBS2 (KH RNA binding domain containing, signal transduction associated 2)
- KIAA0319 (KIAA0319)
- KIF18B (kinesin family member 18B)
- KLHL26 (kelch like family member 26)
- KRT4 (keratin 4)
- L1CAM (L1 cell adhesion molecule)
- LAMB4 (laminin subunit beta 4)
- LHX1 (LIM homeobox 1)
- LMX1B (LIM homeobox transcription factor 1 beta)
- LRTM1 (leucine rich repeat transmembrane protein 1)
- MARS1 (methionyl-tRNA synthetase 1)
- MLEC (malectin)
- MPZL1 (myelin protein zero like 1)
- NALF2 (NALCN channel auxiliary factor 2)
- NCR1 (natural cytotoxicity triggering receptor 1)
- NFKBIA (NFKB inhibitor alpha)
- NOX4 (NADPH oxidase 4)
- NPAS2 (neuronal PAS domain protein 2)
- NPDC1 (neural proliferation, differentiation and control 1)
- NPEPL1 (aminopeptidase like 1)
- NPTN (neuroplastin)
- NR4A2 (nuclear receptor subfamily 4 group A member 2)
- NRP1 (neuropilin 1)
- OGFOD1 (2-oxoglutarate and iron dependent oxygenase domain containing 1)
- OGT (O-linked N-acetylglucosamine (GlcNAc) transferase)
- OPRM1 (opioid receptor mu 1)
- PHKA1 (phosphorylase kinase regulatory subunit alpha 1)
- PKLR (pyruvate kinase L/R)
- PLCE1 (phospholipase C epsilon 1)
- PLXNB2 (plexin B2)
- PODNL1 (podocan like 1)
- POLR1HASP (POLR1H antisense, pseudogene)
- POLR2I (RNA polymerase II subunit I)
- PPIC (peptidylprolyl isomerase C)
- PPP1R13L (protein phosphatase 1 regulatory subunit 13 like)
- PRAMEF11 (PRAME family member 11)
- PREPL (prolyl endopeptidase like)
- PRPF18 (pre-mRNA processing factor 18)
- PRR14L (proline rich 14 like)
- PRR16 (proline rich 16)
- PSEN1 (presenilin 1)
- PSG3 (pregnancy specific beta-1-glycoprotein 3)
- PTMA (prothymosin alpha)
- PTPN22 (protein tyrosine phosphatase non-receptor type 22)
- REEP4 (receptor accessory protein 4)
- RREB1 (ras responsive element binding protein 1)
- SLC26A1 (solute carrier family 26 member 1)
- SNAP25 (synaptosome associated protein 25)
- SPICE1 (spindle and centriole associated protein 1)
- ST8SIA3 (ST8 alpha-N-acetyl-neuraminide alpha-2,8-sialyltransferase 3)
- SYNRG (synergin gamma)
- SYTL2 (synaptotagmin like 2)
- TADA3 (transcriptional adaptor 3)
- TAF1A (TATA-box binding protein associated factor, RNA polymerase I subunit A)
- TAPBPL (TAP binding protein like)
- TBC1D1 (TBC1 domain family member 1)
- TCF12 (transcription factor 12)
- TCF3 (transcription factor 3)
- TGM2 (transglutaminase 2)
- TJAP1 (tight junction associated protein 1)
- TM4SF1 (transmembrane 4 L six family member 1)
- TMEM97 (transmembrane protein 97)
- TMT1A (thiol methyltransferase 1A)
- TNS2 (tensin 2)
- TRAM2 (translocation associated membrane protein 2)
- UBR7 (ubiquitin protein ligase E3 component n-recognin 7)
- USP15 (ubiquitin specific peptidase 15)
- WASHC3 (WASH complex subunit 3)
- WFDC8 (WAP four-disulfide core domain 8)
- WNT7A (Wnt family member 7A)
- WSB2 (WD repeat and SOCS box containing 2)
- YRDC (yrdC N6-threonylcarbamoyltransferase domain containing)
- ZNF362 (zinc finger protein 362)
- ZNF821 (zinc finger protein 821)
- ZNF839 (zinc finger protein 839)
- ZNF84 (zinc finger protein 84)
- ZNF93 (zinc finger protein 93)
- ZNHIT1 (zinc finger HIT-type containing 1)
- ZNRF4 (zinc and ring finger 4)
- ZP2 (zona pellucida glycoprotein 2)
- ZRSR2 (zinc finger CCCH-type, RNA binding motif and serine/arginine rich 2)
- ZZEF1 (zinc finger ZZ-type and EF-hand domain containing 1)
- ZZZ3 (zinc finger ZZ-type containing 3)

Down-regulated or lower (69):
ABCF3, ACSBG1, ACTL7B, ACTL8, ADCY2, ADM, AFM, AKR1C1, AKT3, ANGEL2, APRT, AQP1, ARHGAP25, ARHGEF16, ARPC2, ARPC4, ARPP19, ASAP3, ATP5MG, ATXN7L1, BABAM2, BCL7A, BLNK, BLOC1S1, BRD4,
BUB1, CALM1, CARHSP1, CCL13, CCL5, CD8A, CENPM, CEP135, CEP85, CHD4, CIB2, CLDN7, CLEC4M, CORO2B, CORT, CPS1, CPS1-IT1, CSH1, CSNK1G1, DDR1, DOCK6, EHMT1, EPB41L2, FAM163A, GATA3,
GNAI2, HBB, HCG4, HESX1, ICMT, IL27RA, KDELR2, KIF5C, NR0B2, NTRK2, PPP1R17, PRKAR1B, R3HDM4, REG1CP, RRN3, STK10, UBE3C, ZXDB, ZXDC

Gene list: CPC003 HA1E 6H-ketoprofen-10.0
